# GPRC5A knockdown 96h HA1E

Organism: Homo sapiens
Source: Enrichr library L1000 Kinase and GPCR Perturbations
Set type: genes differentially expressed after knockdown, knockout, mutation or overexpression of the named gene
Resource: https://clue.io/

Up-regulated or higher (300):
ABCD1 ABCD2 ACSL6 ADAM20 ADAM22 ADAM30 ADGB ADRA1A ADRB2 ADTRP AGAP2 AGFG2 AKAP6 AKIRIN2-AS1 ALK ALPG AMELX AMELY ANKS1B APBA1 APOE AQR ARHGEF11 ASCL3 ASH1L
ATF2 ATF7 AVP B3GALT1 BCAP29 BMP10 BPY2 BRCA2 C14ORF56 C9ORF38 CA5A CACNG5 CADPS CAMK4 CBX2 CCDC87 CCL16 CCNA2 CCR4 CCR8 CD209 CDK13 CDKL5 CETN1 CFAP74
CHRNE CHST5 CIRSR CLN6 CNGB3 CNOT4 CNTLN COQ8B CPNE6 CPSF1 CPSF6 CRTC1 CSF1 CTAGE11P CUL3 DCAF8 DMC1 DNAJA4 DOCK5 EEA1 EGFR EHMT1 EPHA3 EXTL1 FAABTP
FAM110D FAM120A FAM182B FAM186A FAM224A FGF16 FGF6 FLJ11292 FOXD2 FOXD3 FRAS1 FSTL4 G3BP2 GAB1 GABPB1 GAD2 GFRA2 GJB4 GM2A GMEB2 GOLGA1 GP5 GPER1 GPR137 GPR15
GPR22 GPR3 GPR39 GPR68 GRIK3 GRIN1 GRK2 GRTP1 GUCY1A2 H2AX H4C13 HDGFL3 HERC2P3 HIC1 HIPK3 HLA-DOA HMGN5 HNRNPA3P1 HNRNPUL2 HS3ST3B1 HTR1A HTT IFNA2 IGF2R IGH
IKZF2 IL17A ING2 ITPK1 KALRN KCNA2 KDM6B KHDRBS2 KHSRP KIF15 KIF24 KIF25-AS1 KIR2DS1 KIR3DS1 KIR3DX1 KLF8 KLHL22 KNL1 KRT35 KRT38 KRTAP1-3 KRTAP4-7 KSR1 LAMA1 LARP7
LIMK1 LINC01711 LOC100127886 LOC100129648 LOC100130331 LOC100287387 LOC100507164 LOC257152 LOC57399 LOC647070 LRRC40 LUC7L2 LUZP4 MAFB MAL MCM3AP MCM4 MCPH1 MED31 MS4A5 MUC1 MUL1 MVK MYO7B N4BP2L2-IT2
NDST1 NIPAL2 NOS2 NPAP1 NR1I2 NR2F6 NR4A1 NRP2 NRXN1 NRXN2 NUDT7 NUP188 NUP205 NUP54 NYX OR10H3 OR2S2 OR52A1 OR7A17 OTUD4 P2RX2 PACC1 PARP1 PBRM1 PCDHB1
PCNA PDCD1LG2 PDE3A PDPK1 PDS5B PEX11A PFKFB4 PFKL PIAS2 PLEKHH3 PLK4 POFUT2 POU3F1 PPP1R10 PPP2CB PREX2 PRO2012 PRRC2B PTCH2 RAB2A RAB8B RASAL2 RASGRP2 RASSF8 RBBP9
RBM26 RBMXL2 RECQL4 RFPL1S RGS12 RGS6 RNASEL RORB RRH RRN3P1 RRS1 RYK SCUBE3 SGCD SH2D3C SHARPIN SHISAL1 SLC16A3 SLC25A16 SLC25A40 SLC25A42 SLC28A2 SLC39A9 SLC5A7 SLC6A13
SLC7A8 SLCO1A2 SMARCA5 SOAT2 SOCS1 SPG21 SPTLC3 SRSF1 SSTR1 SSUH2 SSX5 STARD13 STAU2 STK3 STX6 TAF9B TAFAZZIN TANK TAS2R16 TBR1 TET3 TEX41 TGS1 TLN2 TMLHE
TNFRSF10D TPI1 TRBV10-2 TRIO TRPM1 TSC1 TUBGCP2 TUBGCP3 U2AF2 UBASH3A URB1 VAV2 VPS13B WNT10B YY1 ZBTB1 ZBTB6 ZNF16 ZNF263 ZNF282 ZNF335 ZNF358 ZNF419 ZNF613 ZNF79

Down-regulated or lower (300):
TM2D1, NOL10, RANBP10, PRKAG2, RFC2, GMNN, ZFTRAF1, PDCD11, KCNC4, PTCD2, SERPINA3, GUCA1B, SMIM8, FOXL1, UBR2, DGCR5, KCNB2, STK38, H2AC15, CRYBA4, THRA, CASP9, VCPIP1, ZNF276, RRP1B,
KCNA4, SYN3, GPR37L1, ZSCAN12, PCDHA2, RBM34, IBTK, HAUS5, RPS15, SLC22A6, TBX1, MAU2, RREB1, CHST8, SMAD5-AS1, ADAMTS13, MAP7D3, EFCAB6, POP4, BARX2, CAPN11, HRH2, NUDT13, LSM14A, OR1F2P,
MRTFA, DLK2, VPS4A, EXT1, ZNF609, BFSP2, SMIM2, ERBB3, LOC100506571, HBBP1, TMPRSS5, RPS13, SP2, CCDC28B, TASOR2, RPL23A, DDX28, MGAT3, SNX29, MKRN3, RO60, BLVRA, PLAC1, BYSL, PRKCQ,
BICDL1, ERICH1, LAMB4, LTF, SAMD14, PEX16, GPATCH4, RNLS, IL5RA, KCNA10, KIF25, RFX3, CDK7, GGA2, EIF5A2, WDR46, ZNF324B, RPL7A, IL23A, XCR1, PRPSAP2, GPLD1, TBL3, FGF22, S100A5,
HCG4, DDX51, ZNF215, MAP1A, WHR1, ACTR5, CASP4, GRIK5, SLC22A7, ATP6V0A2, SUZ12, INE1, LOC100131532, ADGRF1, PSMD4, ZNF205-AS1, RIC3, LOC100287483, COIL, RECQL5, CCDC134, GALR1, SLC34A1, GJA1, GNL1,
EVI5, SDK2, GPR27, NEURL1, WWP2, MED8, TRMT1, BRD7P3, ABT1, RPS23, VEZT, INSRR, MSI1, POLR2I, GLP1R, RPS18, OPRL1, NUP160, PDE6D, L2HGDH, VPS16, SCLY, RPL30, RPGRIP1, PLAAT1,
DCTN2, IBA57, URI1, NOS1, EDRF1, DDX50, YTHDC2, MGAT5, DCAF7, NRG2, TRMU, HMGN4, GNAT1, XIST, FLAD1, LOC100288594, KRT33A, KLF12, AVPR2, MAML3, POM121L2, ANKRD2, CRHR2, KCNK10, MAST1,
IGSF9B, MED20, SETD2, TEFM, LOC100131510, KCNC3, PRPF31, PLAAT2, AZGP1P1, ANKMY1, CARD10, TRAPPC4, TUBG2, MLL4, CALCR, MRPS12, UQCRFS1, TRAV8-3, LAT2, MASP1, TRAFD1, BAZ2B, USP39, RPL41, BRAP,
ACD, FGF3, SCAMP3, PHLDB1, OSM, OR3A3, CACNB1, DTNB, ZNF639, HUNK, ESPN, SSTR5, TEC, KCND1, GALK1, USP22, HOXA3, SLC18A3, KAT2A, CD2BP2, CCKAR, TTC21B, MAFK, PCDHA3, FBXW4P1,
ZMAT5, RNF17, WDR73, CASS4, PPIA, MRPS18A, INVS, GPATCH1, H1-6, USP14, GMEB1, GPR45, CEP97, ONECUT1, RBMS2, DHX34, EDC4, RPSA, SYT12, EXOG, FBXL18, ARL3, PSMB1, BTN2A1, QTGAL,
COQ9, BTN2A3P, IRGQ, VAX2, SIRT4, BTF3, DHX57, P2RX3, ZSCAN26, MRPL19, EPHA5, FUBP1, PRAMEF12, LOC729164, BAZ2A, TERF2, MYCBP, FCN2, GPATCH3, TBX6, RNF8, PCYT1B, CLEC4E, SLC4A1AP, DCP2,
KRT19P2, ZSCAN2, ODAD2, IKZF4, EEF1A1, RBM48, NPFF, TNXB, PSORS1C1, SF3B3, DENR, ALX3, RPLP0, PLCG2, ACOX1, NPAS1, RPS24, SLC24A1, FUT5, FETUB, SLC12A3, RTCA, KANK1, POLR2L, PDCD2
